Organism: Homo sapiens
Source: CM4AI KOLF21J CRISPRi Gene Perturbation Atlas, Harmonizome

Up-regulated genes (339):
ABT1, ACAA1, ACSL5, ACY3, ADIRF, AFF4, AICDA, ALCAM, ALDH1A2, ALG10B, ALLC, AMDHD1, ANGEL2, ANK3, AP5S1, APOC2, AREG, ARHGAP35, ARHGAP39, ARID1A, ARL4A, ART1, ASGR2, ATE1, ATP6V0A4,
AUP1, AZU1, B3GALT2, BCL2, BCL2A1, BFSP2, BLTP3A, BRD2, BTC, BTNL2, C10orf105, C2orf78, CA9, CACNA2D4, CACNB1, CALHM3, CASS4, CATSPERD, CBR1, CCDC28B, CCNJ, CCR9, CD19, CD4, CDH10,
CDH24, CEL, CFAP52, CFHR4, CHADL, CHRFAM7A, CHST5, CLEC6A, CNOT11, CNTNAP2, CPLX3, CREBL2, CRYAA, CSDC2, CTAGE6, CTRL, CXCR4, CXorf58, CXXC5, CYP26B1, DAW1, DGAT1, DGAT2L6, DHDH, DLK2,
DNAH8, DNM3, DUSP9, DYNC1LI1, EIF5, EMP1, ENPP3, ENTPD8, EPB41L5, EPHA5, EPN3, EPS8L1, ERBB2, ERICH4, ESD, ESPNL, EXOC3L1, EYA4, EZHIP, FAM8A1, FBXO15, FBXO43, FGL1, FMOD, FTL,
FXYD3, FZD6, GATA2, GBP4, GBX2, GGN, GJA3, GJB3, GLIPR1, GLOD5, GNG8, GOLGA7, GOLGB1, GPC4, GRIN2C, GSTT2, GUCY2F, GYS2, H3-5, HBZ, HCK, HEATR9, HLA-DQA2, HLA-F, HTR1B,
ICAM5, IFRD1, IGFBP7, IGFL3, IL20RA, ILDR2, INHBC, IP6K3, ITGB1BP2, KCNH2, KCNJ4, KCTD11, KCTD15, KIAA0825, KLHL35, KYNU, LAMA5, LAMB4, LAMP5, LANCL3, LGALS4, LHFPL7, LMNTD2, LPA, LRCH4,
LRRC3, LRRC36, LSAMP, LYPD5, MAGEB17, MAGED4, MAP1S, MAP3K7CL, MARCHF11, MBP, MC1R, MDC1, MEDAG, METTL4, MFAP5, MGAM, MICOS13, MIEF2, MIGA2, MINDY2, MPL, MRAP, MROH6, MRPL18, MS4A7,
MSANTD1, MSX2, MUC15, MUC19, MXRA8, MYCT1, MYL4, NCBP3, NHLRC1, NIF3L1, NIT1, NKX6-1, NLRC3, NOD2, NOX1, NPIPB7, NPY1R, NSG2, NUDT15, OLFML1, OLIG3, OR2F1, OR51A7, OR56B1, OSR2,
P2RY2, PADI1, PARVG, PASD1, PATE2, PCDH12, PCDH19, PCDHGB5, PDLIM4, PEBP1, PGR, PHC1, PHLPP2, PIGX, PLA1A, PLCL1, PLD5, PLEKHA6, PLPPR1, PLXNB2, POLR2G, POLR3A, POU2F3, PPCDC, PPFIBP2,
PPM1B, PPP1R10, PRKAR1B, PRSS53, PTEN, PTGER4, PTP4A1, PYCR2, QPRT, RAB3B, RAB40A, RAP1GAP2, RARB, RASAL2, RASIP1, RBM44, RELN, REN, RNASEH1, RPL13A, RRAD, RUNX3, S100A1, S1PR1, SCPEP1,
SCRIB, SELENOO, SEMA3B, SERPINA11, SERTM2, SESTD1, SETDB1, SH2B3, SH3BP5L, SHC2, SHC4, SHOX2, SLC25A10, SLC44A5, SLC6A11, SLC6A17, SLC6A2, SLITRK1, SLITRK3, SNX13, SNX27, SOSTDC1, SOX4, SPHKAP, SPTBN5,
SPX, SRGAP1, SST, STAB2, SULT1A4, SULT1C4, SYCE3, SYT9, TAL2, TAS2R1, TAS2R50, TBC1D28, TBC1D3B, TBX15, TCAIM, TEAD2, TF, TFAP2E, TFPI, TGFBR3, TGM2, TIGD3, TIMM13, TMEM100, TMEM150A,
TMEM156, TMEM208, TMEM97, TMPRSS15, TNFRSF8, TNFSF13, TNFSF15, TNS4, TPBG, TPST2, TRPC5OS, TRPM3, TSNAXIP1, TSPAN1, TSSK6, TUBA1A, TXNDC8, UBE2C, UBE2E3, UBR1, UCKL1, UPP2, VSIG10L2, VSTM2A, VSTM2B,
VWA1, WDR18, WDR31, WSCD2, XIRP2, YDJC, ZBTB34, ZBTB5, ZFP36L1, ZFP92, ZIC5, ZKSCAN4, ZNF491, ZNF550

Silenced gene: XRN1
